C11ORF96
Homo sapiens, Enrichr library LINCS L1000 CRISPR KO Consensus Sigs

Set type: genes differentially expressed after knockdown, knockout, mutation or overexpression of the named gene
Resource: https://maayanlab.cloud/sigcom-lincs/#/Download

Up-regulated or higher (246):
ADAMTS1, ADAMTS5, ADCY9, ADGRE5, ADGRG1, ADO, ADRB2, AGR2, AKAP12, ALCAM, ALDH3B1, AMDHD2, ANO1, ANXA3, ANXA5, APOD, APOLD1, AQP3, ARHGEF7, ARPC1B, ASAP2, ATF5, BIN1, BMP2, BST2,
CACNA1D, CARD10, CASP7, CAST, CCDC22, CCN2, CDH1, CDKN1A, CH25H, CHGB, CHRDL1, CNOT4, COL14A1, COL16A1, COPS7A, CREB3L1, CRIP1, CTBP2, CTSL, CXCL12, CYTH1, DDX42, DENND3, DES, DKK1,
DNAJB2, DST, DUSP5, DYNC1H1, ECM1, ECPAS, EEF1A2, EGR1, EGR2, EPCAM, ETV5, FAM50A, FBLN5, FBP1, FGF13, FHL1, FILIP1L, FIS1, FLT3, FNBP1, FOSB, FXR1, FXYD3, GABARAPL1, GALC,
GATA6, GOLGA8H, GPKOW, GPRC5A, GPX2, GREB1, GSN, HBEGF, HERC5, HERC6, HOMER1, HSPA1A, HSPH1, IFI27, IFI44L, IFI6, IFIT1, IGF1, IGF1R, IGF2BP2, INPP4B, INSR, IRAK1, IRF7, IRF9,
IRS1, IRS2, ISG15, ISG20, ISLR, JAK1, JMJD1C, KCNJ16, KLF4, KLF6, KRT18, KRT7, KRT8, KRT81, KYNU, LAMA2, LAMC2, LAMP1, LAMP5, LGALS3BP, LIPG, LMCD1, LPCAT1, LRP4, LY6E,
MAP4K4, MAP7, MATN2, MCL1, MEIS1, MGLL, MLPH, MMP7, MSLN, MSMB, MT1F, MTUS1, MUC5B, MX1, MX2, MYBPC1, NEBL, NEDD9, NLRP2, NR2F2, NR4A1, NRCAM, NUDT9, OAS1, OAS3,
OFD1, OGN, OSR2, PABPC3, PALLD, PAPSS2, PARP12, PBX3, PCSK1N, PCSK5, PDGFRL, PIK3C2B, PLAT, PLCB4, PLCE1, PLOD3, PLPP2, PLXNB2, PNMA8A, PQBP1, PRKCA, PSAP, PSMB8, PTCH1, PTGER4,
PXDN, QPCT, RBM34, RBMS1, RET, RETREG2, RFTN1, RNF167, RRBP1, S100A10, S100A11, S100P, SEMA5A, SERPINA1, SERPINB6, SETBP1, SFRP1, SFRP4, SH3YL1, SIK1, SLC12A2, SLIT2, SMAD3, SMARCA2, SMC1A,
SNAP25, SOBP, SP110, SPINK1, SPINT2, SPOCK2, SPRED2, SPRY2, SPRY4, SRPX, ST14, STX16, TACC2, TAOK3, TAP1, TBX3, TCIM, TCN1, TENT5A, TESC, TFF1, TFF3, THBS4, TIMM17B, TIMP1,
TJP2, TLE1, TNFAIP3, TNFRSF10B, TNFRSF21, TNNC1, TNS1, TPM2, TRIM14, TSPAN8, TTC39A, UBA1, USP11, VCL, VEGFA, VGLL4, VPREB1, WDTC1, WEE1, XPO7, ZRSR2

Down-regulated or lower (245):
ABCD3, ACTR3, ADAMDEC1, ADK, ADM, ADORA2B, AIF1, ALDH3A2, ALG5, ALG6, ANKRD46, ANXA1, APIP, APOBEC3A, APOC1, AQP9, ARG1, ATF1, ATP5F1C, BBOX1, BCL11A, BET1, BIN2, C1D, CA12,
CA14, CALR, CAPZA2, CCNA2, CCNC, CD14, CD40, CD48, CD52, CD59, CD84, CDC20, CDHR1, CHAC1, CHI3L1, CHPT1, CITED2, CKAP4, CKS2, CLEC2B, CLEC5A, CLEC7A, CNN3, COL1A2, COLEC12,
COMMD10, COMMD8, COMT, COPS4, COXFA4, COXFA4L2, CP, CPB1, CPM, CRYL1, CSTA, CXCL9, DAD1, DCK, DCT, DCXR, DDX3Y, DNAJA3, DNAJB9, ECHDC3, EEF1E1, EFHC2, EGLN3, EIF1AY, ELOVL5,
EMP3, EREG, EVI2A, FABP5, FADS2, FASTKD3, FBXO3, FCER1A, FCGR2B, FCGR2C, FKBP1B, FPR1, GALNT1, GGH, GIMAP4, GIMAP6, GJA1, GOLT1B, GPR37, GPR88, GTF2A2, HACD3, HBD, HDAC2, HEBP2,
HERPUD1, HIGD1A, HINT1, HLA-DQB1, HLTF, HMGB2, HOXB2, HP, HPGDS, HS2ST1, HSD11B1, HSPB1, IGFBP1, IGSF6, IMPA2, ITGB3BP, KCNJ2, KDELR2, KDM5D, KLRB1, KRT1, KRT10, KRT16, KRT5, KRT6A,
KRT6B, LIPA, LMO4, LOX, LRRC40, LSM6, LST1, LTF, LY96, LYL1, LYRM4, MAD2L1, MAT2B, MDFIC, MED28, METTL5, MNDA, MPC2, MRPL13, MRPL35, MRPL49, NDFIP1, NDP, NDUFA6, NDUFB6,
NDUFS4, NDUFV2, NIPSNAP2, NMT2, NMU, NREP, PCK1, PCLAF, PDCD10, PDHX, PERP, PI3, PITX1, PLBD1, PLOD2, PLS3, PMP22, POLB, POLE2, PPIC, PPP1R3C, PPP2R3C, PRDX2, PRKACB, PRKAR2B,
PRKRA, PSMD10, PSRC1, PTX3, RARRES2, RBM3, RBX1, RGCC, RIDA, RNASE1, RNASE6, RPA3, RPL39L, RPS4Y1, RSL24D1, RWDD1, S100A12, S100A2, S100A7, S100A8, S100A9, SAMSN1, SAR1B, SC5D, SCD,
SEC23A, SELENOF, SELENOP, SERPINB3, SERPINF1, SGCB, SIRT3, SKAP2, SKP1, SLC16A1, SLC38A2, SLC6A3, SLPI, SNX10, SOD2, SPRR1A, SPRR1B, SRP9, SSBP2, STAM, TCEAL9, TDO2, TGFB1, TIMM22, TIMP3,
TMED7, TMEM123, TMEM126B, TMEM14A, TMEM14B, TMEM158, TMEM165, TMEM45A, TPM4, TRAM1, TXNDC9, UBE2B, USP9Y, VAMP5, VSIG4, VSNL1, VTCN1, WTAP, YME1L1, ZNF395
